# DDHD1

Organism: Homo sapiens
Source: CM4AI KOLF21J CRISPRi Gene Perturbation Atlas, Harmonizome

Up-regulated genes (255):
ABCB11, ABLIM3, ACSBG2, ADAM20, ADAM21, ADAM29, ADH1B, AHDC1, ALS2CL, AMIGO3, ANKRD2, ANKRD62, AOC2, AOC3, APOB, ARHGAP11A, ARHGAP36, ARL14EPL, ASAH2, ATP6V1F, B3GLCT, BCL2L15, BLNK, C20orf144, C9orf40,
CA5A, CABP4, CACNA1S, CARD18, CARD6, CASQ1, CATSPER3, CCL25, CD19, CD1D, CFAP77, CLCNKB, CLEC5A, CLEC6A, CLIC5, CMTM2, CNTF, COL11A2, COX5A, COXFA4L2, CRISPLD1, CRYBG1, CSNK2A3, CTSS, CYBRD1,
CYP4B1, DACT3, DCHS2, DDX23, DMP1, DRC1, ENPP7, EOMES, ERVW-1, ETV7, EXOC1L, EXOC3L1, FAM161B, FANCG, FBXO39, FBXO48, FCN3, FDPS, FGF6, FOCAD, FREM2, FSHR, FUT3, GALNT15, GCA,
GCNT3, GCOM1, GDNF, GJD2, GLIPR1, GLYATL3, GMFG, GMNC, GOLPH3, GPR75, GPRC6A, GRXCR1, GYPA, H2BC12L, H2BK1, HCRT, HCRTR1, HCST, HLA-DMB, HSD17B13, HSPA4, IFIT2, IKZF3, IL11, IL18R1,
IL32, IL37, ITGA10, ITGA11, ITGA8, ITGAM, KGD4, LDB3, LOC124900192, LRRC32, LSM10, LY6G6D, LYNX1, MAGEB1, MAP3K7CL, MEIS2, MISP, MMP10, MMP12, MNAT1, MOBP, MOV10L1, MPL, MUC1, MXD4,
MYEOV, MYH6, MYLK4, MYOC, NCKAP1L, NDP, NFE2, NFILZ, NOC2L, NPY5R, NR5A1, OIT3, OOSP3, OPTC, OR14A16, OR14A2, OR2T8, OR9A2, OTP, OVOL3, OXGR1, P2RX1, P2RY13, P3R3URF, PABPC1L2B,
PARD6G, PARP10, PARVG, PCBP3, PCDHB10, PCDHGA12, PIGZ, PITX1, PLCXD3, PLG, POTEE, PRB2, PRG4, PRICKLE4, PRND, PROZ, PRSS21, PRSS36, PSKH2, PTP4A3, RABGAP1, RALB, RASA4B, RASD1, RCHY1,
RDH8, RETNLB, RFX6, RGS4, RGS6, RIMBP2, RNASE7, RNF17, RNF224, RRAD, RSPH1, RWDD2B, SAG, SAMD14, SEZ6L, SH3TC2, SIAH3, SIGLEC15, SKOR2, SLA2, SLAMF1, SLC11A1, SLC16A8, SLC22A24, SLC39A7,
SLC51B, SMARCA1, SMIM22, SMIM43, SMIM45, SOHLH1, SOWAHB, SPATA17, SPINK1, SPINK9, SPINT4, SPRED1, SRD5A2, SSH3, ST8SIA4, STRC, SYNGR4, TAL2, TAS1R2, TBC1D22A, TBC1D3L, TBX15, TCN1, TECRL, TENT5D,
TESK1, THOC7, TICAM1, TIGD1, TMEM31, TMIE, TNN, TOR1A, TRAF3IP3, TSPYL1, UBE2D1, UCP1, UROC1, USP29, UTS2, VSTM1, VWA7, XRCC4, ZACN, ZBTB39, ZEB2, ZFAND1, ZFAND6, ZFP57, ZNF543,
ZNF560, ZNF593OS, ZNF648, ZNF804B, ZPBP
